Organism: Homo sapiens
Source: Enrichr library LINCS L1000 Chem Pert
Set type: genes differentially expressed after treatment with a drug or compound
Resource: https://clue.io/

Up-regulated or higher (57):
- RAB31 (RAB31, member RAS oncogene family)
- PRPF4 (pre-mRNA splicing tri-snRNP complex factor PRPF4)
- CAST (calpastatin)
- CXCL8 (C-X-C motif chemokine ligand 8)
- MREG (melanoregulin)
- KLK10 (kallikrein related peptidase 10)
- CYP4B1 (cytochrome P450 family 4 subfamily B member 1)
- GSN (gelsolin)
- NDRG1 (N-myc downstream regulated 1)
- CCNB2 (cyclin B2)
- CLC (Charcot-Leyden crystal galectin)
- FOLR1 (folate receptor alpha)
- ADD3 (adducin 3)
- TOB1 (transducer of ERBB2, 1)
- TRIM29 (tripartite motif containing 29)
- SLC2A3 (solute carrier family 2 member 3)
- PRKCA (protein kinase C alpha)
- APOD (apolipoprotein D)
- H2BC21 (H2B clustered histone 21)
- S100A10 (S100 calcium binding protein A10)
- CD163 (CD163 molecule)
- S100A12 (S100 calcium binding protein A12)
- IER3 (immediate early response 3)
- PRG2 (proteoglycan 2, pro eosinophil major basic protein)
- DDX17 (DEAD-box helicase 17)
- PERP (p53 apoptosis effector related to PMP22)
- PI3 (peptidase inhibitor 3)
- TIPARP (TCDD inducible poly(ADP-ribose) polymerase)
- TIAM1 (TIAM Rac1 associated GEF 1)
- KRT13 (keratin 13)
- RGCC (regulator of cell cycle)
- SIK1 (salt inducible kinase 1)
- SPRED2 (sprouty related EVH1 domain containing 2)
- HEBP2 (heme binding protein 2)
- CD52 (CD52 molecule)
- TNFAIP3 (TNF alpha induced protein 3)
- ACKR3 (atypical chemokine receptor 3)
- CCL2 (C-C motif chemokine ligand 2)
- ATF3 (activating transcription factor 3)
- KLK11 (kallikrein related peptidase 11)
- SGK1 (serum/glucocorticoid regulated kinase 1)
- KRT14 (keratin 14)
- CD55 (CD55 molecule (Cromer blood group))
- ZNF395 (zinc finger protein 395)
- ARL4C (ARF like GTPase 4C)
- ANXA1 (annexin A1)
- RRAGD (Ras related GTP binding D)
- S100A8 (S100 calcium binding protein A8)
- BCAT1 (branched chain amino acid transaminase 1)
- SLC5A3 (solute carrier family 5 member 3)
- VTCN1 (V-set domain containing T cell activation inhibitor 1)
- CIAO3 (cytosolic iron-sulfur assembly component 3)
- MSLN (mesothelin)
- MTSS1 (MTSS I-BAR domain containing 1)
- RAP1GAP (RAP1 GTPase activating protein)
- ABLIM1 (actin binding LIM protein 1)
- CD9 (CD9 molecule)

Down-regulated or lower (32):
- ADAMTS5 (ADAM metallopeptidase with thrombospondin type 1 motif 5)
- ADH1B (alcohol dehydrogenase 1B (class I), beta polypeptide)
- CCL4 (C-C motif chemokine ligand 4)
- CDC20 (cell division cycle 20)
- CEACAM6 (CEA cell adhesion molecule 6)
- CES1 (carboxylesterase 1)
- COL3A1 (collagen type III alpha 1 chain)
- CXCL12 (C-X-C motif chemokine ligand 12)
- CXCL14 (C-X-C motif chemokine ligand 14)
- EIF5A (eukaryotic translation initiation factor 5A)
- FLRT3 (fibronectin leucine rich transmembrane protein 3)
- GPX1 (glutathione peroxidase 1)
- IDH2 (isocitrate dehydrogenase (NADP(+)) 2)
- IRF8 (interferon regulatory factor 8)
- LRRC17 (leucine rich repeat containing 17)
- LUM (lumican)
- MCL1 (MCL1 apoptosis regulator, BCL2 family member)
- MMP7 (matrix metallopeptidase 7)
- MT1E (metallothionein 1E)
- OLFML3 (olfactomedin like 3)
- POSTN (periostin)
- PPP2R5E (protein phosphatase 2 regulatory subunit B'epsilon)
- PRDX2 (peroxiredoxin 2)
- RALGDS (ral guanine nucleotide dissociation stimulator)
- RARRES2 (retinoic acid receptor responder 2)
- SLC2A10 (solute carrier family 2 member 10)
- STK10 (serine/threonine kinase 10)
- SUV39H1 (SUV39H1 histone lysine methyltransferase)
- TGM2 (transglutaminase 2)
- TMEM176B (transmembrane protein 176B)
- TOX3 (TOX high mobility group box family member 3)
- XYLT1 (xylosyltransferase 1)

Gene set: LJP005 HCC515 24H-AS-601245-0.37
